# multiple myeloma DOID-9538 human GSE47552 sample 561

Organism: Homo sapiens
Source: Enrichr library Disease Perturbations from GEO
Set type: genes differentially expressed in disease samples or models against controls
Resource: http://www.ncbi.nlm.nih.gov/geo/

Up-regulated or higher (282):
RPL17 H2BC4 GGH NLGN4X CYTOR RPS10 CLEC7A UBALD2 B3GNT5 ST3GAL6 PFKFB2 IGF1 MRPL53 ELOVL4 EDNRB NDUFB6 KIAA1217 SNHG17 VNN2 CDH2 SUPT4H1 EMP1 IFFO2 DDTL TNFAIP3
KCNMB2 RELN EXTL2 H2BC5 SNORD36A SCARNA9 LSM5 NAMPT TOR3A H3-5 SLFN5 FRZB RPH3A RALB AFF2 NCAM1 EHD4 ADGRE5 SYT1 BST2 RBFOX2 WNT5A HNRNPC FCGR2A ERMN
IFITM1 FCGR2B ESRRG CD200 CYP2J2 SOD2 MIR21 G0S2 CXCR2 FAM133CP IL13RA1 SNORD30 SEC61B CFAP68 PARP9 SULF2 CSRNP1 DKK1 ZC3H12A IQGAP2 MORC1 IL1R2 RPS19 ADGRB3 MIR221
SNORD59B NBEA DDIT3 LOC285847 GADD45A ANKRD36 IMPDH2 TIPARP SNORD47 COX7B MIR29B2 CD274 ETV1 APOL6 H2BC12 HCAR3 SGK1 CHSY3 NIBAN1 PTPRZ1 PTP4A1 GPR37 FAM133B AQP9 RNF180
TMA7 CPED1 TMEM52B LAMP5 JMY GABARAPL1 EMC7 HSPA1A SNORA5A IRF1 ZMAT2 TLR2 IFRD1 CRSP8P TOB1 RPL30 SNORA4 LAMP3 PSMB8 ATP5MK PRDM5 HGF RPLP2 ADAM9 CD1D
TBXAS1 HINT1 RPL23P8 MFAP3L RANBP6 DUSP10 CPEB2 UGT8 SERPINE2 SNORD68 SMAD1 ELOVL7 HSPA1B SLC31A2 C2 H3-3B AREG PTP4A3 SNORD49B PHLDA1 MX1 SNORD6 CCL3L3 AJAP1 MLF1
SNORD27 ARPC5L ZNF711 KHDRBS2 MLIP FABP5P3 COX7C FAM133A TSPAN7 RPS5 RPS12 DYNLT1 NXPE4 PPARGC1A NDUFA6 PELI1 GADD45B SDE2 PRG2 RRAGC RPS28 GJB6 ARHGAP42 RPS17 CCDC88A
CNTN5 IFI6 TMPRSS11E DUSP4 EIF3K FBXO33 RASSF6 CNTN1 CDKN1A BTBD3 EIF5 FEM1C UCHL1 RND3 SNHG32 DDIT4 GCNT4 HOMER1 CIRBP MIR29C H2BC21 RPL35 RPL24 EPB41L4A-AS1 CCL4
MAPK6 COX5B DBI CFL2 NDUFA2 EMP3 GAS5 RPL38 ATP10B AGR2 MAP1LC3B2 IFIT1 CXCR1 RIT1 NEB TRAT1 TGFB2 CPQ SERPINI1 SNRPE COX4I1 CCND2 NFIL3 LSAMP SNHG12
KRAS PPP1R15A AMD1 RHOH PTHLH STX11 CCN2 SNORD72 MIR24-2 MGST3 CLC NDUFAF1 CXCL8 NIPSNAP3A GLIS3 SNORD36B SNORD58A BCL2A1 ABCB4 IFIT2 SNRPF MCC IFI44 MLLT3 LRP12
RSAD2 KIT H2AC6 ZBTB43 RPL32 NECTIN3 CCL3 F2R TREM1 PTPRK KPNA2 TMEFF1 SNORD29 RHOB CCND1 SNHG29 EDN1 SNORA29 MIR142 PNPLA8 TENM3 CCDC6 AZGP1 ADM KLHL15
TMEM45A IFIT3 CCNB1IP1 TXN SNORD78 NDNF SNORD12C

Down-regulated or lower (318):
SNORD115-33, ST3GAL1, MGC70870, MINPP1, SNORD116-20, C2CD5, ZNF737, SLC22A17, KITLG, SNORD116-9, KCNA3, DCN, GUSBP11, IGLL5, APOBEC3F, GFOD3P, RNASE6, IGFBP5, C1QL3, ABCD2, SNORD115-19, RASGRP3, MIS12, IGHD, FADS2,
SLC46A3, PLTP, ZFP62, DENND5B, BLNK, SERPING1, SNORA46, SNORD115-43, BCL2L1, GPD2, GTF2A1, TIMP2, DENND2D, SNORA61, GPR15, CHRDL1, HIBCH, NT5DC2, CEP97, SNORD115-9, ARMCX3, FCHSD2, ZNF486, LPL, SYNRG,
ABCG2, ZNF260, SNORA23, MIR198, SNORD115-42, ZNF860, WDR89, SNORA80E, SNORA22, HOOK1, SEC24A, CD9, SLC15A2, EEA1, IGHV5-78, PTPN22, SNORD115-44, EXOSC8, KIAA0319L, FBXW8, RTCA, ENO2, OSBPL3, SCNN1B, SNORD115-1,
HECTD1, TRMT1L, TRIO, ESRP1, NLRP7, LRIF1, PDE7A, QNG1, ZNF675, MANEA, TRIP11, TF, H2BC14, PLA2G2D, TMEM131L, CTBP1-DT, USO1, MPHOSPH8, BRCC3, SNORD45A, C1S, CFAP20, SRP54, CCR2, IGHV3-48,
WDR11, SNORD115-26, SNORD115-41, OMA1, TRAM2, YIPF4, SPIC, ZNF681, SNORD115-12, IRF2, ZNF585B, APBB1IP, RB1, NHLRC2, SLC30A7, SNORD115-22, SNORA60, SNORD115-16, CD74, SOS1, YAE1, ZNF383, CTSW, ANKRD37, CRYZ,
SETDB2, HSH2D, IGHV3-23, SNORD38B, PREB, FMO2, SNORD116-24, VPS36, ZNF253, ZNF154, GOLPH3L, IGHG1, CD79A, CYBRD1, BMPR1A, IGLV6-57, ATF7IP2, ZNF566, FBP1, DOCK10, P4HA1, KCNA2, RFC1, SNORD116-6, VCAN,
ACTR10, NCAPD2, IGHG4, DAB2, AKT3, CD27, SNORD115-7, CGAS, A2M, RNU5D-1, ZDHHC13, IGHA2, USP28, TASL, CHL1, SNORA3A, BKGD, IGLJ3, TXLNB, STAMBPL1, GFPT1, SNORD115-6, ORC3, ACP5, CDH1,
TGDS, COG6, RNU5E-1, GBF1, EXOC1, EHHADH, NLRP2, KIFBP, ACAT1, INS-IGF2, IGHA1, FCMR, SCFV, LUM, CABLES1, PATJ, BTK, SNORD115-29, CXCL12, ZNF506, EGR1, SNORD116-26, SNORD115-20, SNORA54, FLNB,
SNORD8, SSPN, ZNF721, SNORD115-25, MTO1, PDK1, ZNF141, BMP2K, SNORA27, MIR622, C2orf42, ZNF429, SNORD115-5, KLHL14, SMC6, ANO6, ZNF322, SNORA64, CCDC117, DDIAS, AKAP12, RTTN, KDELR3, KRT18, VCAM1,
MOSPD2, COBLL1, FBH1, SNORD115-39, SLC27A2, IL2RG, SEL1L3, ITGA8, SNRPN, SNORD116-1, CA1, IGKV3-20, IGKC, CDR1, SNORA20, ROCK2, KRCC1, C10orf88, AMPD1, TRANK1, CD99, CDC6, IFT38, SCARNA5, H1-5,
LARP1B, CSGALNACT1, CDH11, SNX25, NUP107, ASXL2, B4GALT1, SNORA71D, PLA2G7, SRBD1, SNORD115-32, FAM114A1, PRIMPOL, SEC23IP, CP, ITGA6, MSH2, CTSH, DCPS, ATF2, TMEM156, UTP6, LAX1, BIRC3, KLHL5,
ZNF91, SNORA65, CR2, SDK2, SNORD115-23, BBS10, SNORD115-36, KCNMA1, BNIP3, IGHM, SNORD116-5, PXDC1, ESM1, RCBTB2, DENND4C, GPR155, NOC3L, ARSA, EML5, CD81, ZFP82, IGK, PIP4K2A, SDAD1, LIMD1-AS1,
DCP1B, FADS1, SEPTIN1, FBN1, SNORD116-15, SP140, PARM1, SLC41A2, SESN3, CYP1B1, ORC2, MGP, PRKAR2B, ZNF252P, FABP4, RAB30, SEC23B, SNORD94

Study: GSE47552
